GSE193402 0 V 3 IMATINIB HUMAN
Homo sapiens, Enrichr library RummaGEO DrugPerturbations 2025

Study: GSE193402
Set type: genes differentially expressed after treatment with a drug or compound
Resource: https://rummageo.com/

Up-regulated or higher (1349):
A4GALT, AAMDC, ABCA2, ABCA3, ABCA7, ABCB8, ABCC3, ABCC8, ABHD14B, ABHD15, ABHD8, ABLIM3, ABTB1, ACACB, ACAD10, ACBD4, ACCS, ACE, ACOT11, ACOT8, ACP6, ACSF3, ACTA2, ACTBL2, ACTMAP,
ACTN3, ACTR1B, ACVR1B, ACVR2B, ACY1, ADAMTS13, ADAMTS5, ADAMTS6, ADAMTS7, ADAMTSL1, ADCK2, ADCK5, ADCY6, ADCY7, ADD1, ADGRA2, ADGRL1, ADSS1, AGAP9, AGO4, AGPAT3, AGRN, AGTRAP, AKAP9, ALDH1A3,
ALDH1L1, ALDH1L2, ALDH3B1, ALDH3B2, ALDH4A1, ALDH6A1, ALDH7A1, ALG10B, ALS2CL, AMFR, AMH, AMIGO2, AMT, AMTN, ANKRA2, ANKRD22, ANKRD24, ANKRD36B, ANKZF1, ANPEP, ANTXR1, ANXA2, ANXA8L1, AP4M1, APAF1,
APBA2, APBB1, APBB3, APCDD1L, APH1B, APLP1, APLP2, APOBEC3H, APOC1, ARHGAP4, ARHGEF17, ARHGEF39, ARID3A, ARL2, ARL6IP1, ARLN, ARMCX2, ARPC1B, ARPIN-AP3S2, ARRDC4, ARSA, ARSD, ASF1B, ASPM, ATF6B,
ATG13, ATG16L2, ATP2B4, ATP2C2, ATP6AP2, ATP6V0A2, ATP8B3, ATP9A, ATRAID, ATRN, ATXN1, B2M, B4GALNT1, B4GALT7, BACC1, BACE1, BBC3, BBOF1, BBS1, BBS10, BBS2, BCKDHA, BCL7A, BICRAL, BMF,
BMP1, BMP6, BOK, BPHL, BRD3, BRIP1, BRME1, BRWD1, BSDC1, BSG, BSN, BTBD2, BTBD8, C11orf16, C12orf57, C16orf95, C1orf74, C1QL1, C1QTNF6, C1R, C1RL, C1S, C21orf58, C2orf42, C2orf68,
C5, C5orf34, C6orf120, C6orf62, CABLES2, CABYR, CALCOCO1, CALM3, CAPNS1, CARD11, CARD16, CARHSP1, CARMIL1, CAST, CAVIN3, CBX2, CBX7, CCBE1, CCDC136, CCDC17, CCDC18, CCDC191, CCDC28A, CCDC71, CCDC74B,
CCDC80, CCDC92, CCL5, CCNDBP1, CCNE1, CCNF, CCNG2, CCNL2, CCPG1, CCSAP, CCT6B, CD151, CD163L1, CD59, CD68, CD93, CD99, CDC25C, CDC42EP3, CDCA2, CDK19, CDK5RAP3, CDKN2C, CDO1, CDPF1,
CELSR2, CELSR3, CENPC, CENPF, CENPU, CEP295, CEP44, CERCAM, CERS6, CES1, CES2, CES4A, CFAP44, CFLAR, CGB2, CGB5, CGREF1, CHD6, CHKB, CHLSN, CHMP2A, CHPF, CHST12, CHST14, CIAO3,
CIRBP, CIROP, CKAP2, CLASP1, CLCN1, CLDN15, CLDN5, CLIP2, CLN5, CLSTN3, CLU, CLYBL, CMTM3, CMTM4, CNPY3, CNPY4, CNTNAP1, CNTNAP3, CNTNAP3B, CNTRL, COA5, COBL, COL18A1, COL1A2, COL4A1,
COL4A2, COL4A5, COL6A1, COL6A2, COL9A2, COPA, COQ4, COQ8A, CORIN, COX8A, CPE, CPNE2, CPNE7, CPT1B, CPT1C, CRAT, CREB3L2, CREB3L4, CRIM1, CRIP2, CROCC, CRTAC1, CSGALNACT1, CSRP2, CST1,
CST3, CTDSP1, CTHRC1, CTNNBIP1, CTSB, CTSF, CTSH, CTSO, CTSZ, CTTNBP2NL, CUL7, CUX1, CXCL8, CYB561A3, CYB561D1, CYB5D2, CYB5R3, CYBA, CYBC1, CYBRD1, CYGB, CYP2U1, DCAF16, DCAKD, DCLRE1C,
DCST2, DDB2, DDOST, DDX17, DDX60, DECR2, DEMA1, DENND3, DENND4B, DENND5A, DERL3, DHDDS, DHFR2, DHRS2, DHRS7B, DHX58, DIDO1, DKK1, DMBT1, DMTF1, DMXL1, DNAAF9, DNAJC22, DNAJC4, DNASE1,
DNASE2, DNER, DNHD1, DNMT3A, DNPEP, DOCK6, DOK4, DPY19L1, DPYSL4, DRICH1, DSN1, DSPP, DUSP19, DUSP22, DYNC2I2, EBI3, ECE1, ECHDC2, ECM1, EDEM2, EEF1A1, EFEMP1, EFEMP2, EFHC1, EFNA5,
EGFL7, EIF4E3, EIF4EBP2, ELAC1, ELOVL7, EMC10, ENGASE, ENTPD4, ERAP1, ERBB2, ERBB4, ERCC5, ERCC6, ERI2, ERMAP, ERMARD, ESPL1, ESYT2, ETAA1, ETFB, ETNK2, ETV4, EVI5L, EZH2, F2R,
F8, FAAP20, FAAP24, FADS2, FAHD2B, FAM111A, FAM114A1, FAM149B1, FAM174B, FAM228B, FAM234A, FANCA, FBF1, FBLN1, FBN1, FBXL16, FBXL18, FBXL20, FBXL4, FBXO21, FBXO25, FBXO32, FBXO4, FBXO43, FBXO46,
FBXO5, FBXO8, FBXW8, FCAR, FCMR, FDXR, FGF13, FGFBP3, FGGY, FHIP2B, FHL2, FITM2, FKBP10, FKBP8, FKBP9, FLII, FLNA, FLNB, FLOT1, FNDC4, FOXG1, FOXK1, FOXN3, FRA10AC1, FRAT1,
FST, FSTL1, FSTL4, FUCA1, G2E3, G6PC3, GAA, GABPB2, GAL3ST4, GALNT1, GALNT12, GAREM1, GAREM2, GARRE1, GAS6, GBA1, GCNT1, GDNF, GEN1, GGACT, GGT7, GHDC, GIGYF1, GINM1, GJD3,
GLG1, GLI4, GLIPR2, GNAS, GOLGA6C, GOLGA8N, GOLGB1, GPCPD1, GPR108, GPR137, GPR161, GPR68, GPSM2, GPX4, GRAP, GRN, GSAP, GSDMB, GSDMD, GSDME, GSN, GSTZ1, GTF2IRD2B, GTPBP2, GTSE1,
GUSB, H1-0, H1-10, H2AJ, H2AX, H2AZ2, H3-3B, H6PD, HAGH, HBP1, HCFC1R1, HDAC11, HDAC6, HDGFL2, HEG1, HEMK1, HERPUD2, HES6, HGSNAT, HHIP, HINFP, HINT2, HIP1, HJURP, HLA-A,
HLA-B, HLA-C, HLA-DMA, HLA-F, HMG20B, HMGB2, HMGB3, HMGCL, HMGN2, HMMR, HOMEZ, HOXC4, HOXC6, HOXD9, HP1BP3, HRCT1, HSF4, HSPA2, HSPG2, HTRA1, HYLS1, ICA1L, IDH2, IDNK, IDUA,
IFT140, IFT27, IGF1R, IGF2BP3, IGSF9, IHO1, IKBKB, IL17D, IL27RA, IL32, IL4, IMPA2, IMPACT, ING4, INKA2, INPP5K, INSR, INTS3, IQGAP3, IRAK4, ISG15, ITGA1, ITGAD, ITGB1, ITGB2,
ITGB3, ITGB4, ITM2B, ITM2C, JADE1, JMY, JOSD2, JRK, JRKL, KANK2, KATNAL2, KCNAB2, KCNJ15, KCTD1, KCTD18, KDELR1, KDELR3, KDM3B, KDM5B, KDR, KHNYN, KIAA0319L, KIAA1549L, KIAA1614, KIF14,
KIF20A, KIF22, KIF2C, KIF4A, KIFC1, KIZ, KLHDC2, KLHL22, KLHL24, KLHL35, KLHL36, KLHL5, KLLN, KLRC1, KRABD2, KRCC1, KREMEN1, KREMEN2, KRT7, KRT86, LAMA2, LAMA4, LAMA5, LAMB3, LCAT,
LCMT2, LETMD1, LGALS1, LGALS3BP, LIMD2, LIME1, LMF2, LMNB2, LOX, LOXL1, LOXL2, LPAR2, LPAR5, LRIG1, LRP10, LRP11, LRRC46, LRRC51, LRRC55, LRRCC1, LRSAM1, LTBP3, LTBP4, LURAP1, LYRM9,
MAGED1, MAGED2, MAGEF1, MAMDC2, MAMDC4, MAN1B1, MAN2B1, MAN2B2, MAN2C1, MANSC1, MAP1LC3A, MAP2K5, MAP3K6, MAPK11, MARCHF2, MARCHF9, MARCKSL1, MARF1, MARVELD1, MAU2, MBTPS1, MC1R, MCRIP1, MDK, MDM2,
MED18, MED7, MEFV, MEGF6, MEGF8, MEIS3, MELTF, MEPCE, METTL25B, METTL27, MFGE8, MFSD6, MGAT4B, MGST3, MICAL1, MICOS10-NBL1, MIF4GD, MIMS2, MIS18BP1, MKI67, MKRN1, MKS1, MLLT6, MLNR, MLYCD,
MMD, MMP14, MMP24, MMP24OS, MMP28, MN1, MOB2, MORC4, MOSPD3, MOV10, MPPE1, MRC2, MRE11, MRPL20, MSRB2, MSRB3, MT1E, MT1M, MT2A, MTARC2, MTHFR, MTRFR, MTURN, MUTYH, MXD3,
MXD4, MXRA7, MYC, MYCBPAP, MYEF2, MYH10, MYH14, MYH7B, MYH9, MYL12A, MYO1D, MYOCD, MYORG, MYRF, MZT2A, MZT2B, N4BP2, NAGA, NAGLU, NAPB, NAPSA, NATD1, NBEAL2, NBPF11, NBPF12,
NBPF15, NBPF26, NBPF8, NCAPD2, NCAPG, NCOA5, NDE1, NDST2, NECAP2, NEIL1, NEK9, NEURL1B, NFATC4, NFE2L3, NGFR, NHLRC1, NHSL3, NINL, NIPAL3, NIPSNAP1, NISCH, NLGN2, NLRP4, NLRX1, NMRK1,
NOP53, NOTCH4, NOXO1, NPAS4, NPEPL1, NPHP4, NPIPB2, NR2C1, NRBP2, NRM, NSMCE1, NT5C1B-RDH14, NT5E, NT5M, NTSR1, NUAK2, NUB1, NUCB1, NUDT1, NUDT8, NUMA1, NUP210, NUSAP1, OBSL1, OCEL1,
OGA, OOEP, OPLAH, OPRL1, ORAI3, OS9, OSBPL2, OSBPL5, OSBPL9, OSR1, OST4, OTUD5, OXLD1, P2RX4, P2RY6, P3H1, P3H3, P4HA2, P4HTM, PABPC1L, PACS1, PACS2, PAGE2, PANX2, PAPPA,
PAQR4, PAQR8, PARD6G, PARP3, PARVA, PATZ1, PAWR, PBXIP1, PCDHB10, PCED1B, PCF11, PCIF1, PCK2, PCMTD1, PCMTD2, PCNT, PCNX2, PCOLCE, PCP4L1, PCSK4, PCYOX1L, PDCD4, PDGFC, PDK2, PDZK1IP1,
PEDS1, PET100, PEX10, PEX11B, PEX6, PFKFB1, PFKL, PGAP6, PGGHG, PGLS, PGRMC2, PHEX, PHF12, PHF19, PHF2, PHKA2, PHTF1, PHYH, PIDD1, PIF1, PIGM, PIGQ, PIGT, PIGV, PIGX,
PIGZ, PIMREG, PINK1, PIP5KL1, PKN3, PLCXD2, PLD3, PLEKHG2, PLEKHH2, PLK2, PLPP1, PLPPR2, PLSCR4, PLXNA2, PLXNB3, PLXND1, PMM1, PNPLA6, POGLUT3, POLD4, POLE, POLH, POLI, POMT1, PORCN,
PPARA, PPDPF, PPOX, PPP1R10, PPP1R13L, PPP1R26, PPP1R3E, PPP2R3B, PRAF2, PRC1, PRDX5, PRKCSH, PROCA1, PRR14L, PRR15, PRR5L, PRRC2B, PRRG4, PRSS12, PRSS53, PRTG, PSKH1, PSRC1, PTGR3, PTK2B,
PTK7, PTMS, PTN, PTPN9, PTPRA, PTPRE, PTPRF, PTPRJ, PTPRS, PTTG1IP, PXDN, PXMP2, PXMP4, PYCR2, PYGO2, PYM1, QSOX1, RAB15, RAB3B, RAB43, RAB5B, RABAC1, RABL2B, RAG1, RASSF2,
RASSF7, RBL2, RBM12B, RBM43, RBM5, RCCD1, RCN3, RECQL5, REEP4, RETREG3, REXO5, RFLNB, RFNG, RGL3, RGS11, RGS12, RHBDD3, RHBDF1, RHBDF2, RHCE, RHEBL1, RHNO1, RHOU, RIPK1, RLN2,
RMI2, RNASE4, RNF157, RNF166, RNF170, RNF213, RNF215, RNF44, RNPEPL1, ROBO3, ROGDI, ROMO1, ROS1, RPA3, RPL3, RPS6KA5, RRAS, RTL10, RUSF1, RXRB, S100PBP, S1PR4, SAA2, SACK1D, SAMSN1,
SAPCD2, SARM1, SASH1, SCARA3, SCART1, SCG5, SCNN1D, SCO2, SCYL3, SDC1, SDC3, SDCBP2, SDSL, SEL1L3, SELENON, SEMA4F, SEMA5A, SEMA6C, SENP8, SEPSECS, SEPTIN5, SESN1, SETDB1, SEZ6L2, SFTPA2,
SGCB, SGSM2, SH3YL1, SHANK1, SHC2, SHFL, SHROOM3, SIAE, SIDT2, SIGIRR, SIGLEC15, SIPA1L1, SIRT5, SIX1, SIX2, SIX5, SLC12A7, SLC16A12, SLC16A13, SLC16A14, SLC16A5, SLC16A9, SLC1A4, SLC22A15, SLC22A17,
SLC24A1, SLC25A23, SLC25A29, SLC25A35, SLC25A37, SLC25A45, SLC26A1, SLC27A1, SLC27A2, SLC2A10, SLC2A11, SLC33A1, SLC35A3, SLC35B3, SLC35E2B, SLC35H1, SLC38A10, SLC38A2, SLC41A3, SLC43A1, SLC43A2, SLC44A2, SLC46A3, SLC4A8, SLC66A3,
SLC67A1, SLC6A11, SLC6A17, SLC6A9, SLC7A2, SLC9A7, SLC9A8, SLC9D1, SLFN13, SLFN5, SLX4, SMAD9, SMC1B, SMCO4, SMG9, SMIM14, SMIM19, SMKR1, SMOC1, SMPD1, SMYD4, SNED1, SORT1, SPACA9, SPATA20,
SPDYE21, SPECC1, SPG11, SPIN4, SPIRE2, SPOCK1, SPPL2B, SPRYD3, SPSB3, SPTLC2, SREBF2, SRGAP1, SRGAP2, SRGAP2B, SSBP3, SSPN, SSTR2, SSX1, ST3GAL3, ST6GAL2, ST6GALNAC2, STAG3, STARD13, STAT2, STIL,
STING1, STK38, STMN1, STN1, STON1, SULF1, SULT1B1, SUMF2, SUOX, SYCE2, SYCP2, SZT2, TACC3, TADA3, TAFAZZIN, TAGLN, TANC2, TAOK2, TAPBPL, TBCEL, TBX1, TBX18, TBXA2R, TCEA2, TCEA3,
TCF24, TCFL5, TCN2, TCP11L1, TCTA, TCTN1, TDRD9, TECPR1, TEF, TELO2, TFPI, TGFB1I1, TGFBI, TGFBR1, TGM2, THAP10, THAP9, THBS1, THEM6, THSD4, TIMP1, TIMP2, TIPE1, TK1, TK2,
TKFC, TLCD1, TLCD5, TLE5, TM7SF3, TMBIM4, TMED4, TMEM107, TMEM116, TMEM121, TMEM132A, TMEM140, TMEM143, TMEM179B, TMEM18, TMEM187, TMEM198, TMEM200B, TMEM230, TMEM245, TMEM250, TMEM254, TMEM260, TMEM42, TMEM50A,
TMEM54, TMEM59, TMEM87B, TMEM8B, TMEM94, TMSB10, TMTC4, TMUB2, TNFRSF13C, TNFRSF25, TNFRSF6B, TNFSF12, TNS3, TOMM20L, TOR2A, TP53, TP53I11, TP53I13, TP53I3, TP53INP1, TP73, TPCN1, TPM1, TRANK1, TRAPPC1,
TRAPPC9, TRIM13, TRIM22, TRIM41, TRIM56, TRIM59, TRIM65, TRIM66, TRIM68, TROAP, TRPM4, TRPV1, TSHZ1, TSPAN11, TSPAN31, TSTD1, TSTD2, TTLL1, TTLL3, TUG1, TXNIP, TYSND1, UBA7, UBALD2, UBE2Z,
UBE3B, UBTD2, UBTF, UCHL1, UGT2A1, UHRF2, ULK1, ULK2, UNK, UNKL, USP11, USP40, USP49, USP51, VAMP2, VASH1, VAX2, VEGFC, VHL, VKORC1, VPS39, VPS9D1, VSIG10, WASF2, WBP1,
WDR45, WDR5B, WDR81, WDTC1, WFDC3, WIPI1, WIPI2, WNT5A, WSB1, WWC3, XDH, XPC, XRN1, YEATS2, YIPF2, YIPF3, YIPF4, YIPF5, YJEFN3, YPEL3, YPEL5, ZBED8, ZBTB16, ZBTB26, ZBTB37,
ZBTB45, ZBTB8A, ZC3H10, ZC3H6, ZCWPW1, ZDHHC12, ZDHHC13, ZDHHC4, ZER1, ZFP41, ZFP62, ZFP90, ZFPL1, ZFTRAF1, ZKSCAN1, ZMAT1, ZMAT3, ZMYND8, ZNF133, ZNF160, ZNF18, ZNF212, ZNF226, ZNF239, ZNF248,
ZNF25, ZNF268, ZNF274, ZNF287, ZNF311, ZNF319, ZNF334, ZNF337, ZNF33A, ZNF33B, ZNF362, ZNF396, ZNF397, ZNF449, ZNF485, ZNF500, ZNF514, ZNF517, ZNF518A, ZNF519, ZNF541, ZNF594, ZNF596, ZNF605, ZNF606,
ZNF610, ZNF619, ZNF623, ZNF646, ZNF687, ZNF691, ZNF70, ZNF740, ZNF746, ZNF747, ZNF76, ZNF766, ZNF775, ZNF789, ZNF79, ZNF83, ZNF836, ZNF852, ZNF862, ZNF891, ZNF91, ZNFX1, ZSCAN20, ZSWIM4

Down-regulated or lower (473):
AAMP, ABCE1, ABCF1, ABL2, ADAMTS12, ADGRG1, ADM, ADSL, AHCYL1, AHSA1, AK2, AKR1C2, AKR1C3, ALAS1, ALYREF, ANKRD42, ANKRD52, ANXA1, ANXA11, APEX1, AQP3, ARHGAP18, ARID3B, ARMC6, ARMC9,
ARPC5L, ARRDC3, ASPH, ATF3, ATG16L1, ATG3, ATP10D, ATP13A3, ATP5F1B, ATP6V0E1, ATP6V1B2, ATP7A, AUP1, BAG1, BAG2, BAIAP2, BATF3, BCCIP, BCS1L, BHMT2, BID, BMP2K, BOLA2B, BPGM, BRD9,
BRIP1, C11orf98, C1QBP, CALR, CARS1, CARS2, CCDC86, CCNB1, CCNYL1, CCT2, CCT3, CCT7, CCT8, CDC20, CDC37, CDC42SE1, CDK4, CEP164, CHORDC1, CLINT1, CLN3, CLPB, CLPTM1L, CLTA, CLUH,
COA4, COASY, COPRS, CPED1, CRCP, CRKL, CS, CSRNP1, CSTF2, CTNNA1, CTPS1, CTTN, CYB561, CYCS, DAG1, DCAF13, DCTPP1, DCUN1D5, DDX24, DDX3X, DDX46, DDX56, DHX16, DHX37, DHX38,
DHX9, DIMT1, DIP2B, DKC1, DNAJA1, DNAJA3, DNAJC5, DNMT1, DNPEP, DOHH, DUSP14, DUSP3, DUSP6, DVL1, E2F4, EARS2, EBNA1BP2, ECD, EEPD1, EFTUD2, EGFL7, EGLN2, EHD1, EIF3B, EIF3C,
EIF3D, EIF3I, EIF4A1, EIF4G1, EIF4G2, EIF5AL1, ELAC2, EMC1, EMP1, ENO1, ENTPD7, ENTR1, ERAL1, ERH, EWSR1, EXOSC4, EZR, FAF1, FAM168B, FARSA, FARSB, FASN, FASTKD4, FBL, FBXO30,
FGFR1, FKBP4, FLNC, FNBP1, FOXC1, FOXN2, GATAD2A, GCSH, GDF11, GGA2, GLRX3, GLS2, GMDS, GNL3, GNPDA1, GPATCH11, GPD1L, GRPEL1, GRSF1, GRWD1, GTF3A, GTF3C1, GTF3C2, GTPBP6, GULP1,
HACD2, HARS1, HCCS, HCFC1, HDAC9, HDGF, HIPK1, HNRNPC, HNRNPDL, HOMER1, HPCAL1, HRNR, HSD17B10, HSP90AB1, HSPA5, HSPA9, HSPB8, HSPD1, HSPE1, HSPH1, HYCC1, HYOU1, IDE, IDS, IFRD1,
IFRD2, IL6R, ILF3, IMP4, IMPDH2, INSIG1, INTS12, IP6K1, IPO4, IPO5, IRAK1, ITPA, ITPRIP, JPT1, JUND, KARS1, KDM2A, KDM6B, KIDINS220, KLF4, KLHDC10, KLHL18, KPNA6, LAP3, LAPTM4B,
LDHB, LETM1, LGALS3, LIF, LLPH, LMNA, LPAR3, LRRC59, LRWD1, LSG1, LTBR, LYPLA2, MAFK, MAP2K3, MAPKAPK3, MATCAP2, MCCC1, MCCC2, MCL1, MEST, METTL17, MFN1, MIDN, MPDU1, MRPL1,
MRPL12, MRPL14, MRPL15, MRPL52, MRPS7, MRTO4, MTHFD1, MTSS2, MYADM, NAA10, NAB2, NACC1, NAT8, NAV3, NCEH1, NCKAP1, NCLN, NEDD1, NEDD9, NHERF2, NIFK, NLE1, NME1, NOC2L, NOC4L,
NOL6, NOL7, NOP16, NOP56, NPR2, NQO1, NUDC, NUDT4, NUP160, NUP98, NXF1, OSR2, OXA1L, PABPC4, PCBP2, PDE12, PDLIM4, PER1, PES1, PFDN2, PGAM4, PGAM5, PHB1, PHLDA1, PHLDA2,
PI4KB, PIM2, PIP5K1A, PKM, PLIN2, PLK3, PNO1, POLR1D, POLR2B, POLR3E, PPA1, PPIF, PPM1G, PPP1CC, PPP1R15B, PPP2CA, PPP6R1, PPRC1, PPTC7, PPY, PQBP1, PREB, PRELID1, PRMT1, PRPS1L1,
PSMA7, PSMB3, PSMB4, PSMB7, PSMC4, PSMC6, PSMD11, PSMD8, PSME3, PSME4, PTPRA, PUF60, PUSL1, PWP2, RAB35, RAB5C, RAB7A, RAN, RANBP1, RARA, RBM19, RBMS1, RGS3, RGS4, RHOB,
RIC1, RIPK2, RIPOR1, RNASEH2A, RND3, RNF10, RPL32, RPL35, RPP40, RPS26, RPUSD1, RRAS2, RRP12, RRP1B, RSL24D1, RUVBL2, RYBP, SARS1, SART3, SBDS, SCFD2, SF1, SF3A1, SF3B5, SFXN3,
SGK1, SH3RF1, SHMT2, SIGMAR1, SLC12A2, SLC16A2, SLC25A21, SLC25A22, SLC25A25, SLC38A5, SLC5A6, SLC6A6, SLIRP, SMAD7, SMARCD1, SNAPC3, SNRPB, SNU13, SPATA2, SPG21, SPIRE1, SQSTM1, SRFBP1, SRRT, SRXN1,
STAC, STEAP3, STIP1, STK17A, STK24, STK40, STOML2, STT3B, SUPT6H, TAF5L, TARS1, TCP1, TDG, TFRC, THAP11, TIMCC, TIMM17A, TIPARP, TJP2, TKT, TMEM109, TMEM33, TNPO1, TOMM22, TOMM40,
TPI1, TRAP1, TRIB1, TRIM28, TRIM44, TRIP13, TSC22D1, TSC22D3, TSR1, TTLL12, TUBG1, TUFM, TXNRD1, U2AF2, UBASH3B, UBB, UBL4A, UBR3, UGDH, URB2, USB1, USP32, USP7, UTP20, UTP4,
VAC14, VARS1, VCP, VDAC2, VDR, VPS53, WASHC2A, WDR4, WDR46, WDR77, WNT7B, WWC2, XPO6, YARS1, ZBTB2, ZBTB43, ZDHHC7, ZFAND5, ZMPSTE24, ZNF121, ZNF207, ZNF367, ZNF593
